CPC005 PC3 24H-salubrinal-10.0
Homo sapiens, Enrichr library LINCS L1000 Chem Pert

Set type: genes differentially expressed after treatment with a drug or compound
Resource: https://clue.io/

Up-regulated or higher (22):
RAP1GAP DLEC1 AURKA AKR1C3 ASMT PTK2B CDHR1 HNRNPH3 EHD1 CRY2 ERLIN1 ASRGL1 CASP10 CPNE6 CTRB2 AQP1 CLDN7 ADH5 ATF1 CCL18 AAK1 SLC5A6

Down-regulated or lower (5):
HUS1 PPP1R14B DYNLT3 IL6ST DSN1
